Gene set: Triiodothyronine-[13C6] hydrochloride (T3 thyronine) 53442265 human GSE29159 sample 3046
Species: Homo sapiens
Database: Enrichr library Drug Perturbations from GEO
Study: GSE29159
Set type: genes differentially expressed after treatment with a drug or compound
Resource: http://www.ncbi.nlm.nih.gov/geo/

Up-regulated or higher (311):
NPC1, FBXO7, TMEM184B, MED24, CHP1, SAA4, QPRT, APOC1, ASAH1, RPS2, SAP18, TNFRSF10B, SERPINF2, HNRNPA1P10, LEO1, TP53INP2, MSMO1, TNFRSF12A, GSN, RPL3, FNDC3B, ARPC1A, AURKB, RCAN3, ARPC1B,
PARK7, HIF1A, CYP51A1, TSKU, DHCR24, CPD, ARL2BP, GLDC, OAT, TM9SF1, ERMP1, COQ10A, GBE1, HYAL1, ACTR3, PSAP, MRFAP1, EHBP1, SNRPD3, FAM27C, CABLES2, RPS20, ARHGEF12, UTP4, FGA,
PLEKHB2, NONO, STOM, UBC, TRIM71, GSR, HSP90AA1, ACAT2, FN1, M6PR, A1CF, MVD, CYP1A1, KRTAP5-3, PGAM5, ACOT1, UGDH, VDAC3, ACSL1, KRTAP5-1, SEC31A, CLDN1, SNORD46, C1orf115, PRDX5,
PTPRF, NUTF2, SSTR5-AS1, CRLF1, ACLY, HGH1, B4GALT2, RPS28, UGT2B4, PSMB5, TFRC, PTP4A1, ACSL4, AMBP, MMD, TSPAN14, ALYREF, SMG1P3, ORMDL3, PRDX3, EPAS1, MPC1, TMEM191B, ATP5F1A, SCNN1A,
PIP5K1A, TUBA1B, YWHAQP8, NRBP1, ACTR2, NSDHL, MAPK6, SLC38A3, RAB5IF, HNRNPA3P1, ODC1, CDC34, ABHD2, DNAJB11, SLC16A6, STARD7, BZW1, NOMO2, SCD, EIF3CL, CRIM1, P4HB, NFATC3, C3, RHOA,
SDHAP2, AJUBA, CCT7, MPV17L, PTTG1IP, STARD4, HECTD1, PVR, DCTN5, ATP6V0E1, APLP2, FZD4, AP1G1, FASN, SEMA7A, LRPPRC, SLC16A3, HERPUD1, STT3A, GDF15, C6orf136, MRPL45, HGD, ACTN1, SLC25A15,
CMIP, MFN2, TNFRSF1A, GLRX5, HLF, TF, PLRG1, FBXW2, CCT5, SLC3A2, TSPY3, LRRC8D, ACSM2A, SERPIND1, SERPINE1, UBE2K, UBE2D3, BANF1, HMGCR, HNRNPK, STAM, PXDC1, ATP1A1, NR2F6, CES1,
IDI1, P4HA1, ZBTB34, UBD, BCLAF1, ERRFI1, LINC01002, RPL18, STAT3, ACSS3, FGG, EIF3D, ARL6IP1, GCNT3, HNRNPH1, RHPN2, PGC, WDR45B, CSNK1D, FOXQ1, CD59, ENO1, ACSS2, PPIAL4G, BCL2L1,
OXA1L, HSPA8, SLC16A1, HEXIM1, FLNB, ELOVL5, ZXDA, LAMC1, CPPED1, LTAP1, RBM12, FGB, SDC4, TNS4, RHOB, DAD1, RASSF4, HADHA, CTNNB1, ACSL3, SLC71A1, MICOS10, TUBB7P, ATP1B1, CCT3,
NXF1, LYPLA2P2, ABCC6P1, PLCXD1, PGD, RPL8, FOLH1, ENAH, RPS19, CS, MXRA8, CISD2, ALG3, PSMD1, RAB11FIP4, FYN, CLTC, TMBIM6, SLC1A2, HNRNPH2, NRIP1, SLC30A1, NAA50, SLC13A5, PPIF,
H2AZ2, SGK2, MPV17L2, PIP4P1, KRTAP5-7, SLC23A2, PFKL, DLAT, DLG1, ABCC1, HEG1, TNXB, TIMM22, SLC25A33, DPP4, PARL, KPNA2, ARSB, TMEM59, POLR2L, PRKAB2, RN7SK, MALAT1, ORM1, TNPO1,
TARDBP, PRKAR1A, SERPINF1, TMED2, GTF2I, ZNF217, LGALS8, SMG1P5, PSMD11, SC5D, RXRB, SAT1, SLC25A5, NEU1, SART3, SQLE, XRCC6, SLC7A5, LDLR, SRP19, NCOA4, THOC5, SF3B3, ICOSLG, PNRC2,
CEBPA, PLXNB2, ZBTB38, NFKBIA, SURF4, PDLIM1, TARS1, CERS2, SERGEF, SRXN1, OGDH

Down-regulated or lower (289):
TFDP1, DCTPP1, ELL2, H3C2, EIF4G2, GNG5, ABCE1, RBBP4, CALR, SBNO1, ADGRG6, CEMIP, ATP5F1C, GFPT1, SSR1, ITGA2, EIF3L, UGT2B7, SMC3, SNORD28, ENPP1, SNX17, NUDT4, NACA, RPN2,
CYREN, VSNL1, GLUD1, CAB39, APOH, SNORD116-20, RPL13AP5, EML4, DCBLD1, HSP90B1, RPL5, PRNP, AGAP9, CHD1, ATIC, ROBO1, S100A10, BTF3, TOB1, RPL4, FCHSD2, SNORD3D, ACADSB, PKM, RPL17,
RAB1A, ITPRID2, RN7SL1, CCNYL1, NUCLEOLIN, CDK12, NSA2, SRSF7, GUSBP1, FST, MIXL1, KDM1A, LOC728323, TRIM24, ILF3, CDK6, FXN, SNORD116-19, H2BC14, SLC2A1, IL17RB, CSE1L, TGFBR3, SNORD116-21, ENC1,
RNA28S5, H2AC21, PPAT, POLR2J2, PCNA, LOC729080, RPL34, FAM169A, SCFD1, SLC6A14, CHCHD3, PDIA4, ANP32A, RPL30, MPLKIP, GNPAT, SAP130, RPL13A, ARPC3, NFYA, TOX3, RFC3, HNRNPA1L2, DHX33, RPL23A,
KRT8, RPS11, CCN2, OSBPL10, UBE2Z, AHSG, PFN1P2, DHRS2, H2AC7, VPS35, H3C10, HSPA9, TXNIP, NFE2L2, SNORA70, TFPI, NDUFS5, ARHGAP12, ITGA6, SERPINA7, TMEM123, HSPD1, TJP2, ANXA2P2, SERPINA1,
FGFR4, KRT19, PHGDH, CLIC1, EEF1A1, SOS1, ARHGAP18, KPNB1, YWHAE, RSL1D1, RPL27A, BTF3L4, FUCA2, SPTBN1, SPP1, LOC344967, ECHDC1, DND1, ACTG1, H1-4, SMARCE1, VTN, SH3KBP1, ORMDL1, ETV4,
GABARAP, TXN, ARCN1, ALDH1B1, CCDC86, CYB5B, RMRP, SNORD33, UGT2B10, TRIM28, AGAP12P, NOLC1, DPM1, RNU5E-1, SLC25A3, EIF1, PEG10, SNORD116-14, GPX2, SUPT4H1, EPS8, CCL20, RPS6KA3, NUDT21, DCTD,
CHDH, TUBA1C, RPS27, RBP4, YWHAB, YWHAZ, SELENOP, PTDSS1, KRT18, H2AC20, SFXN1, LOC283788, SNORA73A, PAH, PRELID1, RPSAP19, DERL2, TMED10, NDUFAB1, NKD1, ANXA5, LYZ, IDH1, PYCR1, GYG1,
RAE1, SUB1, SPHK1, DEK, RPL18A, SNORD57, PDIA3P1, ANG, NEDD8, AKR1B10, RPL26, ST6GAL1, RPL11, ARL5A, FABP1, HSD17B11, TAB3, DUSP9, RNA18S5, CTSB, HSPA5, SRP72, RPLP2, IVNS1ABP, SET,
PLCG2, PON2, ITGB1, UQCRC2, SLC22A31, ACTB, STIP1, GMNN, ZNF765, MAP4K4, H4C3, AKIRIN1, HNRNPA1P6, CPB2, RAB10, RPP40, ANKRD1, PHB1, EPCAM, MYC, SNORD116-15, ELF1, GPC3, EIF4H, LYAR,
SLC7A11, SSB, SLC1A4, XRCC5, H3P6, IGF2BP1, EIF2S3, SNORD5, AFP, JAG1, RACK1, EIF5AL1, SPATS2L, PRDX6, ALDH18A1, SPTLC3, DDX19B, TMSB10, RPS15A, UBTF, RPL31, MIR622, NOTUM, GORASP2, SKP2,
NDUFC2, CAPZB, TM4SF1, MYO1B, CNBP, NCR3LG1, NAE1, SNORD116-24, RANBP3, SEC61A1, BMI1, LMAN1, CD164, SLC39A14
